Set: Amiodarone-147 mg/kg in CMC-Rat-Heart-3d
Species: Rattus norvegicus
Database: Enrichr library DrugMatrix
Set type: genes differentially expressed in rat or human cells and tissues after a compound
Resource: https://ntp.niehs.nih.gov/drugmatrix/

Up-regulated or higher (312):
Acacb, Acat1, Adprhl1, Ak3, Akt1, Akt2, Aldh6a1, Amfr, Anapc5, Ankmy2, Anxa5, Apol9a, Arhgap21, Arhgap44, Asic3, Atp5f1a, Atp5f1c, Atp5mf, Atp6v1f, Bag1, Bag3, Bckdhb, C1h19orf81, C1qa, C1qb,
C1qbp, Card19, Cavin1, Ccdc141, Cd63, Cdk19, Cdv3l1, Chchd3, Chpt1, Cisd1, Clic2, Cmbl, Cmtr1, Cops4, Coq10a, Coq3, Cox17, Cox5a, Cox6a2, Cox8b, Cpt1b, Cryab, Cs, Csrp3, Cstb,
Cxcl9, Cxxc5, Cycs, Cyp2e1, Dcph1, Dcxr, Ddc, Decr1, Dennd2b, Dhdds, Dnaja2, Dnajb9, Dnlz, Dram2, Dsp, Dusp11, Dusp2, Echs1, Eef2, Eif3a, Eif5b-ps1, Etfb, Ets2, Fabp4, Fam111a,
Fam162a, Fblim1, Fgf9, Fh, Fmc1, Folr1, Fth1, Fyttd1, Galnt2, Gatad2b, Gipc2, Glod5, Glrx3, Glul, Gnb3, Golga4, Gpc1, Gtf2h5, H2az2, Hadhb, Hdac7, Hddc3, Hibadh, Hip1, Hipk2,
Hmgb1, Hmgn1, Hprt1, Hrc, Hsd17b10, Hspa5, Hspb6, Hspb7, Hspb8, Htra3, Hypk, Ifit2, Ifit3, Il11ra1, Irf1, Irf7, Ivns1abp, Jam2, Kcna2, Kcnk3, Kdelr1, Kdelr2, Klf4, Lamb1, Lamb2,
Lamtor1, Lamtor2, Ldaf1, Ldb3, Ldhb, Lgals3bp, Lix1l, LOC100910973, LOC120101643, Lrp1, Ltap1, Ltbp4, Lypla1, Lyz2, Man1c1, Manf, Marchf6, Mavs, Mcee, Mdh2, Med1, Mfn1, Mgp, Mmrn2, Mrpl30,
Mrpl42, Mrpl53, Mrps18b, Mrps23, Mrps28, Mrps35, Mtus1, Mybpc3, Myh9, Mylk3, Ndfip1, Ndufa10l1, Ndufa5, Ndufb7, Ndufs2, Ndufs6, Nek7, Nisch, Nit2, Nlgn2, Nme2, Nnt, Nop10, Nop53, Nr1d2,
Nrbp2, Oas1k, Obscn, Optn, Pabir1, Pacsin3, Park7, Pde4b, Pde4dip, Pdk1, Pdk2, Pdlim1, Pecr, Penk, Perp, Pgap6, Phlda1, Plaat3, Pln, Plpbp, Plxnb1, Pnpla2, Poglut3, Popdc2, Prdx1,
Prdx2, Prkar1a, Prodh1, Psma4, Psma5, Psma6, Psmb10, Psmb4, Psmb7, Psmc1, Psmc2, Psmd11, Psmd2, Psme1, Ptgr1, Ptp4a3, Ptpn11, Pxmp2, Pyroxd2, Qki, Ran, Rbm39, Rere, Retreg1, RGD1309362,
RGD1561181, RGD1564906, Rmdn1, Rnaset2, Rnf130, Rnf7, Rpl10, Rpl23, Rpl29, Rpl32, Rpl35a, Rps10, Rps11, Rps17, Rps19, Rps20, Rps3a, Rps5, Rps7-ps20, Rreb1, Rsad2, Rsl1d1, RT1-Da, RT1-DMb, Samd9,
Scn1b, Sdcbp, Sdhb, Sec31a, Serping1, Sesn1, Shisa5, Slc12a7, Slc20a2, Slc25a30, Slc4a1ap, Slc6a8, Smad5, Snrnp200, Snx2, Snx33, Sod1, Son, Sorbs1, Sparcl1, Spcs3, Sptbn1, Stat2, Stx4, Tacr1,
Tap1, Tarbp2, Tbca, Tceal8, Timm10, Tln1, Tmed2, Tmed4, Tmem126a, Tmem82, Tmod1, Tnfsf12, Tns1, Tomm20, Tpm1, Tpt1, Trim72, Ttc7b, Ttn, Txlnb, Txndc15, Ube2b, Ube2l6, Ubqln4, Ugp2,
Uqcrh, Use1, Usp18, Vegfa, Vegfb, Vps25, Vwf, Wars1, Wbp2, Ybx1, Zfp36l2, Zfp638

Down-regulated or lower (287):
Nrep, Pmm2, Tmed7, Ndufb8, Ppif, Atp1b1, Immt, P4hb, Btbd1, Isg20l1, Ywhah, LOC364802, Timm21, Ehd4, Tob2, Mtx2, Calm2, Wdr1, Txnip, Dynll1, Prkar2a, Cdc42, Rpl6, Dcn, Bmal1,
Ddi2, Mrpl43, Slc25a4, Slc25a3, Larp7, Armc10, Tmem14c, Zfx, Cox10, Ppp1r14c, Spink8, Phb2, Baiap2, Dst, Cd1d1, Tmem147, Nid2, Ndufb11, Rbis, Prph, Actn2, Usp28, G3bp2, Cdipt, Alas2,
Tubb4b, Sorbs2, Pacsin2, Naxe, Ubl3, Dennd5a, Rnase4, Rpl21, Mtch2, Ybx3, Ppp1r3c, Abra, Adora3, Agl, Chordc1, Acadm, LOC685548, Nap1l4, Babam2, Nit1, Gga3, Tle5, Cdc5l, Smap2, Atp5f1d,
Ppp1cb, Nptxr, Inha, Hacd1, Cavin2, Acta1, Efr3a, Arid2, Hbs1l, Acadl, Clpx, Mpc1, Col5a1, Inhbe, Igfbp5, Ccng1, Pgam1, Pmvk, Tcp1, Snapin, Pkig, Palm2akap2, Hspa8, Tfrc, Tagln,
Nexn, Pklr, Emc2, Fam53a, Pnrc1, Cd74, Miga2, Bpnt1, Adamtsl4, Tspan3, Cdkn1a, Ap1s2, Trak1, Thada, Pdk4, Dot1l, Bzw2, Itga7, Dyrk2, Rbpms, Rmnd5a, Fitm1, Btg2, Rpsa, Fkbp1a,
Dus1l, Tnfrsf12a, Kmt2b, Src, Col4a5, Pnp, Mims1, Mrpl10, Sparc, Selenow, Mdh1, Wdr13, Atp2b1, Lage3, Dnajc15, Hnrnpk, Tgoln2, Ibsp, Scn7a, Eln, Cox7b, Casq2, Sln, Atp6v1c1, Ppa1,
Ivd, Pdcd6ip, Gnb1, Micos10, Canx, S100a16, Rpl39, Tpm2, Tubb5, Pitpnb, Cd48, Tmcc2, Kgd4, Dync1li2, Septin4, Slc38a2, Hopx, Rtl8a, Ndufb10, Mvk, Pacc1, Ldhal1, Rpl12, Rcan2, Cox19,
Arl6ip5, Dstn, Apoo, Ccnd2, Nudt4, Ciapin1, Selenop, Rrad, Ddit4l, Hltf, Itgb1bp2, LOC690109, Mrfap1, Gfm1, Tmpo, Srsf3, Gsta2, Prc1, Irf2bpl, Ctbp1, Calm3, Mfn2, Ucp1, Egln3, Casq1,
Ppp1r18, Hmga2, Dab2ip, Doc2g, Grn, Plpp3, Csde1, Pcsk7, Luc7l2, Xpo7, Wls, Eef1g, Pgm2, Tmem38a, Ldha, Tuba1b, Cavin3, Stmn1, Rtn1, Tmem65, Cdh13, Arl15, Pkdcc, Bckdk, Sub1,
Myl3, Ucp2, Mgat3, Hnrnpa1, Snw1, Fhl2, Pla2g5, Ngdn, Hacd2, Pfdn1, Ntmt1, Idh3g, Psmb3, Tsc22d1, Xirp1, Crybb1, Timm23, Alpk3, Tmem41a, Fhl1, Slc25a36, Uqcrc2, Mrpl28, Acadvl, Timm17a,
Enc1, Adam15, Pcsk6, Klc4, Suclg1, Mbd3, Vdac3, Smim7, Sh3bgr, Rhoc, Plekhf1, Hadh, Snrnp27, Tnni3, Tigar, Alas1, Klhl41, Snx3, Dlat, Ndrg4, Mrps7, Rraga, Pdlim3, Lmod2, Emc10,
Mrps30, St3gal6, Ppp1ca, Pgk1, Rack1, Swi5, Degs1, Atp5po, Mfap5, Mrpl16, Amhr2, Puf60
